# CRCGN015_MCF10A.TP53.M_24H:A16

Organism: Homo sapiens
Source: Harmonizome dataset Carcinogenome Chemical Perturbation Carcinogenicity Signatures
Set type: small molecule perturbation
Association: gene-small molecule perturbation associations by differential expression of gene following small molecule perturbation
Measurement: gene expression by L1000 assay

shahrm perturbation at 24 h in MCF10A.TP53.M (Carcinogenome)

Increased expression (885):
ADGRE5, E2F2, SPAG4, ABHD6, VGLL4, COMP, MAST2, NCK2, RAI14, PYCR1, ANO1, ITGAV, USP11, MSX1, NUCB2, DUSP2, VCY1B, ASPSCR1, ACSS3, BAALC, DENND2D, ZNF428, ITGA10, CERK, GMEB1,
ADGRG1, DNMBP, GAA, BAMBI, PTX3, YES1, GRB10, GALK1, REPS1, DOC2A, SCAND1, B4GAT1, DDX10, DCHS2, MBNL3, RAB4B, SIGLEC15, ABCA5, NPY5R, MPC2, APLP2, GPR20, MLC1, ST6GALNAC2, NPTXR,
DLX5, MERTK, YIPF2, DHX58, SCRG1, DDX50, SLC25A13, HDAC5, MSH5, TBX19, SLC30A10, SERPINB9, ARL4A, PACSIN2, FKBP8, ABHD14A, SERPINC1, PCK2, STK38L, NBAS, SPAG7, DROSHA, MROH7, FZD8, RBKS,
LIN7A, ATP1A4, MAGEF1, SYNGAP1, USP5, EGR3, ARHGEF6, MAP3K4, HSD17B3, TRMT11, PCCA, FGF20, RAB40C, DYNC1I1, CCNA1, NAALADL1, BCAT1, KRT9, DOCK6, MYBPC3, GAS2L1, OLIG2, ST6GALNAC4, STX18, GMPPB,
NISCH, PIP5K1B, XPC, MFAP2, MELTF, PMVK, FNDC3B, CST1, HYAL4, POU2F1, ETV5, GABRB1, KAZALD1, AARS1, PRAF2, DKK4, IRGC, KDM5C, PHKG1, RBM15B, GSTA4, TSC22D1, SAPCD1, PLEKHA4, B4GALT5,
ARAP3, SIPA1L1, DGKG, BMX, GLG1, MTTP, ACSL6, GATAD2A, TRAP1, TIPRL, LRRN2, ZCWPW1, FAM131A, GRIA2, TEC, RAD54L2, NELFE, TSPAN5, LRIG1, NDUFAF3, HELZ, TNN, HTRA2, ASCL2, KANK1,
HS1BP3, PSAT1, RNF43, GDF5, ACADVL, TTLL1, MFGE8, CLPB, ADRB1, MXRA8, PALS2, HSD3B1, HAVCR1, AQP5, ADA, IFI27, CLEC5A, FAM8A1, HDAC6, KIF21B, RIOX1, MLLT11, MTHFD2, ODF2, RBM6,
LAMC1, DNASE1L2, CNPY2, ZDHHC14, DOCK2, MACROD1, PPARG, MMP24-AS1-EDEM2, CARD8, PTN, S1PR5, GNB5, LGALS14, SLC6A4, EGR1, ZNF518A, CADM4, NES, DGKZ, BLMH, PRR5, FBXO31, RIBC2, CYP19A1, ADAM17,
TRIM37, ASIC3, RAB3D, LMO1, ECHDC2, TMEM106B, COLGALT2, MAGED2, GRIN2D, CSHL1, DDX43, RHBG, KDM1A, SETD1B, SKIC2, RHOF, POMGNT1, SETD5, SPATA20, POMC, ITGA5, SLC35F2, TCHH, BFSP2, HKDC1,
SCN5A, OGDHL, CDK19, TPST2, CERS4, ST3GAL6, SRC, ACOD1, NDRG4, PKIG, RETREG2, IL17B, TSPOAP1, TIMM22, ATP1B1, TRIM9, NRG2, PPRC1, MLEC, NELFA, PRRX2, ZNF385D, STX1A, FNBP1, LY75-CD302,
CYP4F8, BLCAP, KCND2, MAP1B, ENO2, CBARP, HAND2, DCAF1, FAM117A, DYNC1I2, PRDM8, TMEM43, IGFBP1, PSORS1C2, CRYL1, TNFRSF1A, CCS, PDLIM4, KCNMB1, FBXO24, FRY, STIM1, SUCO, RAB15, FSHB,
KCNQ3, PRL, CFHR5, APOC3, CCL27, PCDHGA5, RPN2, GLRX, CHPF2, TRAPPC12, FKBP11, SPRY4, RNF123, KCNV2, ATXN2, SERPINA3, CRAT, CYRIA, MTA1, FAM107A, TNFSF11, HUWE1, CDC42EP4, KCTD11, SERPIND1,
RFX4, ADGRB3, TAF7L, ENPP1, LAIR2, LOC124907782, ADRA1D, HAGH, COL4A2, ACAN, GBP2, PACRG, GLT8D1, OR10C1, KRT33B, DDX24, RFX2, LRIG3, CST2, TOP2A, PREB, RHOC, ITGB5, TOM1, EFHD2,
SRRD, PRSS2, MAGED1, CCNO, OLFML3, ACP6, RCN1, STC2, PROM1, PGAP6, DEPDC5, WIPI2, GCM1, PNKP, SEMA4C, IGSF1, CA6, TCF20, NPTN, KCTD5, SERPINI1, TTC3, QPRT, FBXW7, PEX26,
TTI1, MBL2, KYAT1, DNASE1, CUL7, AKT2, GPAA1, INSL3, BCR, MAN2C1, GPT, KIF14, ZNRF2, OGDH, PTCD3, GID4, CATSPERZ, KDELR3, DENND2B, MMS19, PCDHB11, FAT1, NDST2, LIM2, DENND5A,
SNAI1, SCAP, PARP12, H2BC6, CHST10, NRIP3, TRPC4AP, LDLRAP1, TSSK2, GRK4, HMGA2, MARCHF3, ACSL5, PAQR6, P4HB, RUSF1, RXRA, CMAS, TNFRSF6B, OXA1L, TES, PHEX, ADD3, NAV2, INPP1,
CRYBA4, HDAC11, CLK3, PLS1, PLOD1, COPB2, SERPINE1, PCYT2, MOGS, FOXB1, FMOD, ZC2HC1C, JMJD1C, CTNND2, SYMPK, CCN6, STK25, P4HTM, DMRT1, ANKRD37, IKZF3, DKK2, NPTX2, SMARCA4, GADD45GIP1,
AP2B1, MKRN1, GLRA2, ATP1A3, DNM2, ALDH3B2, GRM2, SEC13, SUSD6, ASGR1, WBP1L, OXT, FCGRT, SMCP, ASXL1, YIF1A, ITPKB, SIL1, AK4, ATP2B1, CSNK1E, PINK1, CTNNA2, INO80B, ANKRD40CL,
WDR13, WDTC1, RBM10, BMP8B, PSMD10, CPSF4, PCBD1, GSTM5, AGBL5, TNIP2, GDF10, ZNF76, ZNF148, HCLS1, SRD5A3, APLNR, IL18R1, CCDC85C, SLC27A2, PHF1, SHH, MRPS2, XAB2, MATN4, COL5A2,
ABCC8, KRTAP1-1, IFT88, MYL7, LONRF3, FAM216A, COPS7A, SNF8, CACNB2, CALCOCO2, B4GALT3, TRIM25, DPM2, GARS1, NEDD4, RSPH14, ZMYND8, CHAD, CST4, SELL, RDH14, PARD6B, OVOL1, ZBTB7C, ZBTB32,
DNAJC1, MEF2A, IHH, KIF13B, EPHB2, GH1, ZNF324B, TCTA, AARSD1, BAG5, SOX21, DCAF15, COL11A2, TSTD1, ALPG, DIRAS3, SLCO1C1, SH3GLB2, TERF2IP, NTSR1, AKAP3, RPGR, TRMT9B, CMTR1, TLR2,
SERPINH1, SLC31A1, SPTBN2, ROPN1B, ADGB, SNRPN, CPT1A, KDM5A, PGPEP1, GPD1L, NUDT18, LAMC3, ABCB8, SIX6, MYH7B, POU1F1, PAK4, MBOAT7, PHLPP1, DIABLO, CAPN15, KHK, HBQ1, ACE2, WNT11,
CRYBB3, NPAS2, ISLR, PLA2G6, CSPG5, TBL3, PTPRG, MAPK6, CASKIN2, GLDC, ASXL2, GUCY2D, SLC17A2, PPP2R3B, SERPINA5, SRRM2, GMPPA, DNAL4, LRCH1, ASTN1, SERPINA7, SFT2D2, GJB1, KLHDC2, ACBD3,
ADGRL1, CITED1, YJU2B, RGS4, ZBTB43, OLFML2B, DAO, DRAP1, SCARA3, MIDEAS, MOAP1, DCPH1, PAPOLA, TBL1X, CNTRL, STARD3, FAM3C, MRPL17, PRDM11, RSAD1, CDK8, SNX17, RGS3, GHRHR, THBS4,
GNRHR, GOLGA3, HS3ST3B1, KCNQ4, GCNT1, TSLIG3A, COL4A1, LOC124908558, FLNB, CHI3L1, PODXL2, PIP4K2A, FAM174B, USP6, GH2, IBSP, STX16, SLPI, CBX7, SLC12A7, DNAAF11, DUS1L, GLCE, KDSR, GJA3,
TLK1, SPACA9, FCGR3B, AFF3, DIO2, POU3F1, FPR2, HOMER1, PRRC2A, RABAC1, CERS1, TNPO1, CYP3A43, SLC18A3, WIF1, RALA, TMF1, AFF2, ZNF443, C8B, NRDC, MAP4, CCDC90B, RAD23A, WNT3,
CASP5, SHANK1, ASNS, DNMT3L, JADE1, INPP4B, RNF31, ARL5A, TNNI3, PEX6, IQSEC1, KIAA0232, MS4A5, CPAP, LCT, MED15, PNMA8A, CPEB1, TSSK1B, PAPPA2, ACTL7A, ZNRF4, EBI3, BRDT, TMEM115,
TMBIM6, SULT1B1, SLC46A3, EGR4, ZSCAN18, EFR3A, BAG2, FAAP100, TTC21B, SSH1, ADGRA3, IL32, HEBP1, KRT35, APLP1, ARF1, ZNF226, HOXA5, TICAM1, STRA6, FGF3, EDN3, BEGAIN, ITGB2, ARIH2,
CNOT3, PPP1R2C, ZEB1, KLF3, TSPYL4, PPP1CB, HGD, HPS4, RBM38, RNF216, ZMYM3, MIA, F2R, TBL2, LECT2, MTUS2, SCNN1B, EIF4H, HOXD10, PIGT, LIMS1, PRSS58, ICAM4, SLC35F5, ST13,
CCDC70, CD53, HAPLN1, NRN1, CDX2, PLSCR4, EPHA4, CSH2, ARFGAP3, SLC2A1, GALE, SLC2A2, VPS51, TGFBR3, CDSN, GNB1, MTSS2, AQP8, ANGPTL3, SERPINA2, LSAMP, HECA, MYC, YARS1, EIF3B,
TNPO2, NXF3, BUD23, S100G, GPR107, HLCS, PORCN, TMEM132A, KCNS1, ARHGEF12, R3HDM2, PRR5L, KCNK7, RND2, TASOR, ECI2, PID1, CD8B, DDB1, ZNF460, PRPSAP1, DHX34, CAPZB, LRRC23, ZNF862,
S100PBP, PPFIA4, KPLCE, ARHGEF3, PEAK1, DDX4, RNASEH2B, EPHA5, NUDC, KCNIP1, FSCN2, UNC93A, MYO6, SLC52A2, ZER1, RPH3AL, ADAR, IL5, FNDC8, DLX6, SLC6A1, CLMN, MLLT1, RBP1, CNRIP1,
SLC43A1, SLC25A31, IRF2BP1, XPOT, MDM4, FAH, ZFAND3, KCNE1, OVOL3, DAZL, ANGPTL7, LAS1L, THTPA, SLC25A10, ANKRD28, FGF8, CALCA, IFITM1, ASCC3, SMIM29, KDELR2, AMT, SLC9A3, ANKRD1, NSMF,
OBP2A, TSPYL2, OXCT2, PHF11, SERPINA1, MARCHF8, HOOK1, NR5A2, VPS13C, EIF4G3, LY6G5C, PLCD1, CLASRP, SEC24D, FGF18, PINLYP, PPP3CB, MAP3K8, GLB1, NPAS1, OR1A1, FOXN3, NAA15, OTUB2, PRAMEF13,
BST2, KSR1, AQP6, HIPK1, NPPB, CACNB4, NFKBIA, TBCEL, SYT12, JAKMIP2, ALDH18A1, BCAS3, SLC17A1, RNASEH2A, SGPP2, ZMYND10, EIF3H, LUC7L, LPIN2, INTS15, GPR25, HNRNPH2, CABP5, SLC8A2, IER2,
SATB2, BCL2, HOXB8, RAB5B, DPEP1, IBTK, BTN3A1, MROH9, KAT7, FBXO17

Decreased expression (627):
ITGAE TSPAN4 PCNA S100A8 HMG20B DIPK1A P2RX5 NUSAP1 ATP6V0B CDC45 COTL1 GADD45B ATF5 ZWINT ERC2 CRNKL1 CIAPIN1 SNRPB2 POLR2L RCOR3 CDS2 CYP2A6 DCTPP1 GRWD1 ESRP2
AMOTL2 SNRPB CYCS HACD3 CD24 PCLAF HSPA1A FAIM GLOD4 H2AX DDRGK1 MIS12 ADRB2 MCM6 ALKBH1 COX7B CSTA SDHD PRPF38B SLC25A46 DNAJC15 GINS2 TUBA4A TMSB10 CDKN2AIP
CENPU PRR15L CMC2 H2AZ1 ITPA SERPINB7 NQO1 CRIPT AKR1B1 TYMS HSD17B7 RAB32 CIAO2B MDH1 THBS1 IDH3B MYNN TMEM230 DNAJB1 ZC3H7A RPS5 MTHFD1 MYO5A MFAP1 TXNDC9
FRMD4B HSPA1B MMADHC SEC23B IDI1 SGK1 POLR2E TRMT112 RNF125 CD46 MFSD12 DEFA4 LUM TASP1 MCM7 UQCR11 MAP3K14 TIMM10B TIMM10 ISL1 PNO1 YARS2 ST20-MTHFS CCL11 TIGAR
NIF3L1 SMNDC1 MRPL48 SNRPG GP1BA NCBP3 BCAR3 ELL2 WFDC1 CASP9 ZBED2 CCL17 PSME1 SNAI2 KRT6A DNAJB4 SEMA3C FLRT3 PSMA1 VAMP3 CD7 NOP10 PSMB10 RASAL2 SRSF2
FAM13B CYP2A7 MTERF3 SRSF3 ALDH3B1 HMGB2 ANXA2 MAGEA2B PIMREG TAX1BP3 PSMA2 NXPE3 RAB38 KRT24 CDC42EP3 PRKAR2B POLR2K PSMA5 POGLUT2 BCAS1 CIRBP G3BP1 HSPBAP1 PSMB2 AIRIM
CCL22 TXNL4B ZMYM4 DTL CXCL12 ELAC2 SERPINB2 ALDH1A3 TNFAIP8L2-SCNM1 ELOVL6 PANK2 FEN1 PIP5K1A CKMT1A RRAS2 NR2F1 S100A7 OAT PLK2 PSMA3 MARCKS TFRC AFG2B BAG3 QPCT
HSBP1 ANKEF1 CHST15 PERP CD302 SNRPC CRYBG3 ATP6V0D1 CRISP3 SNX15 ABLIM3 CAPZA1 GOT2 DERL2 NUAK2 PLA2G2D OGFOD1 OSBPL1A TMCO1 RASSF7 RND3 NLRP2B HEATR3 ADH1B DYSF
ADISSP MTAP MT1X SEPSECS BAK1 HMGN2 TRMT5 COQ9 RAB26 BPI CXXC4 PGAP4 CKLF-CMTM1 MKKS PLCB4 UQCR10 TIMM8B STAM HBD KRT4 SLC38A6 HIKESHI NEFM ARID4A AOX1
NAGPA GTF2B NDUFB5 ASAP1 MRPL35 AP5S1 COMMD9 INSIG1 DHCR24 NDUFB6 LBHD1 FBN1 CCNE2 MACROH2A1 SNX5 POLR3F MTERF4 HBG1 FERMT1 RPF1 CKS1B NAA16 KANSL1 EMC6 PYDC1
ECHDC3 DUSP11 MRPL44 WNT5A BOLA2B FBXO3 RIPPLY2-CYB5R4 GDE1 CKS2 CORO1A ATP1A2 SLC29A3 COMMD3 SPINT2 SPINK5 BID RRM1 RRM2 UFD1 PEA15 RETREG1 EAPP DHRS3 GLT8D2 HSPA8
ZNHIT6 TIPARP UQCRQ COX5A TMEM123 GNG10 POLR2G BIRC3 UAP1L1 LAMTOR5 ZNF304 ARL2BP SLC38A2 KIF16B ZNF207 TIA1 MICAL1 NDUFAF4 LANCL1 POPDC3 GRHPR TCF21 MAVS PLCL1 NECTIN4
CHAF1A PRKAB2 OVOL2 RAMP3 MPC1 AOC3 PTPRM OSMR SGCE WNT5B PRC1 PTGER2 UBE2G1 PDLIM2 CYP4B1 MED17 HDAC3 SS18L2 ATP5PB ARHGAP25 PLGRKT SRP14 OGFRL1 NDUFB3 CRNN
GPR176 ADRA2A SEC14L5 MRPL18 MAD2L1BP MT2A GIN1 POLR3K UBA5 SEC61B BACH2 CD40LG MRPS11 GINS1 AHR MICA ZNF322 CHMP1A SLCO3A1 ERH PTGDS CLTA RNF103-CHMP3 PPCS BAG4
RPS21 S100A14 PI4K2A SETBP1 MINPP1 MREG TMSB15C TBC1D15 NSDHL AOPEP PAIP2B THAP10 FZD7 CENPN ZNF133 NPL SLC25A24 PLSCR1 MSMB NPR1 SYNC CHGB PTPN13 ORC4 TRAT1
MORC3 SCRN3 DDX19B LEP ZNF8 S100P NELL1 TMEM135 PTPN1 IRF8 MRPL49 TGM1 CHMP5 CCL21 DDX19A TTI2 POMK LGALS3BP HRAS ATP5MC3 HMGN1 ALG8 ITIH5 SH3GLB1 MCM4
HSPB6 PBX3 ZNF587B SLC7A10 PDE6D TIRAP KLRB1 TMA7 UNC93B1 ECD COQ3 SH3D19 CCL19 ANXA3 PSMD7 ADAP2 HLA-DMB PALM ZNF45 NMU CDC73 NOP56 SAR1B SLC23A1 SLBP
PALB2 AGPS GCFC2 MNAT1 ATP5ME PDCD1LG2 CIDEB ASPA FASTKD3 CEACAM6 MAGEA9B FN1 ZSCAN9 PXMP2 AP3S2 CEACAM5 FAM32A MCM9 RAB5IF DSG3 MAIP1 AQP3 GPD2 AUH CYP20A1
TOMM6 MAP6D1 LPAR6 DDHD2 NDUFS4 SGPP1 ARHGAP29 CFAP20 LSM1 EPB41L1 NXN MGLL TALDO1 FECH GALNS C1QBP TGFBR1 MRPL15 DCTN4 CFH KCTD3 SNRPE AP1G1 SLC2A9 CDC5L
FAU ANO3 TAF4B MRPS15 LDAF1 POU4F1 MAOA RBCK1 BEX3 PNPLA2 LCN2 DCSTAMP PPT1 ARMC7 ADI1 EIF3J MYZAP HAMP TCEA2 COPS4 SMIM7 KPNA5 GREM1 OIP5 CTCF
SPRR2B MFAP3 INSM1 MCOLN3 SLAMF8 CCL14 SUMO1 PRH1 RAD51AP1 MRPL11 MYOF TMSB15B DES PDCL3 DENND4C PRKACB LYRM2 POLR1G FGFBP1 ADPRM PTPRK UTRN ADGRG6 GNAI3 NUP153
GDAP1 IMPACT ADORA2A POLR1B PCNT ZZZ3 KLF5 ESRP1 TOPBP1 PTS SNX19 DENND1B FRS2 DEK EGFL6 IRAK4 CARS2 PER3 PCOLCE NXT1 ZDHHC13 ZEB2 ARK2N TNFAIP2 PDCD10
DLAT TM9SF2 CCL23 GNG11 PSMA4 CACNA2D3 TNFRSF13B ATM MOCS2 DEFA3 RAB23 DKK3 GLTP RABGGTB S100A9 TNNT3 CD82 AHSP RARS1 CHMP6 GOLT1B DNAJC24 TCEAL9 DCTN3 KRT6B
YWHAZ SCN4A GPR171 NOP16 PRCP MT1F CCL18 TTC33 EPN3 RNFT1-DT LSG1 XRCC2 CSAG2 ZNF232 RNF130 LOC100533997 PSMF1 WWC1 ALOX15 SNX16 HSD17B10 TNNI2 KARS1 CACNA2D1 ATP5PO
MTMR14 SH3BP4 MYDGF TAF2 TYROBP CCDC71 SELENOT CD180 YJU2 MISP CDH6 ROBO1 FKBP15 MITF POLD3 ADIPOQ PCSK2 MACIR PDF DDX41 RPN1 TRAFD1 STARD5 ZMYM6 ANKRD6
ZDHHC7 VAPB
